Glutamatergic Synapse Gene Module From Human Brain PMID20616000
Mus musculus, Enrichr library HDSigDB Mouse 2021

Study: PMID:20616000
Set type: gene signatures collected for Huntington's disease research
Resource: https://www.hdinhd.org/

Genes (97):
Adgrl1 Aff2 Arhgef18 Ass1 Baiap2 Baiap3 Bcl11b C2cd2l Cacna1e Camkv Chst1 Chst8 Clstn2 Coro1a Cpne6 Cpne7 Ddn Diaph2 Dnal4 Dusp26 Dusp4 Efnb3 Enc1 Epb41 F12
Fam117a Fam131a Fezf2 Fkbp1b Gng4 Gpr162 Gria1 Grm7 Hpca Hpcal1 Hpcal4 Hrk Htr7 Icam5 Ids Il12rb2 Isg15 Kcng1 Kcnj6 Kcnmb2 Kcnn2 Kctd13 Kit Lamp5 Lin7b
Lrpap1 Ly6h Mapk3 Mast3 Mboat7 Mitf Myo16 Necab2 Nell2 Neurod6 Nnat Nptxr Nr3c1 Nt5dc3 P2rx5 Pde2a Pgbd5 Pim2 Pja1 Pkp2 Plppr2 Prkcg Ptdss1 Ptk2b Rap2b
Rapgefl1 Rasal1 Rgs14 Scn3b Septin7 Sez6l Sipa1l1 Slc17a7 Slc24a3 Smpd3 Spag9 Stum Susd4 Syn2 Sytl2 Tbc1d15 Tmem158 Tmsb10 Washc4 Wdr5b Wnt10b Wscd2
